Organism: Saccharomyces cerevisiae
Source: BioGRID ORCS
Library: S. cerevisiae CRISPRi targeted library (Patil, 2021) (CRISPRi, inhibition, dCas9-KRAB)
Format: Pool, positive and negative selection
Genes scored: 289
Analysis: EdgeR
Study: Gutmann F (2021), PMID 33568224

Hits (17):
- HRR25 (serine/threonine protein kinase HRR25): Log2FC -2.11
- CKA2 (casein kinase 2 catalytic subunit CKA2): Log2FC -1.79
- STE7 (mitogen-activated protein kinase kinase STE7): Log2FC -1.57
- SPT15 (TATA-binding protein): Log2FC -1.55
- CBF1 (Cbf1p): Log2FC -1.52
- SCH9 (serine/threonine protein kinase SCH9): Log2FC -1.37
- CEP3 (Cep3p): Log2FC -1.29
- CLA4 (serine/threonine protein kinase CLA4): Log2FC -1.28
- STB5 (Stb5p): Log2FC -1.23
- YAP1 (DNA-binding transcription factor YAP1): Log2FC -1.2
- SFP1 (zinc-coordinating transcription factor SFP1): Log2FC -1.2
- CDC5 (polo kinase CDC5): Log2FC -1.18
- FKH2 (forkhead family transcription factor FKH2): Log2FC -1.1
- TDA1 (protein kinase TDA1): Log2FC -1
- AFT1 (DNA-binding transcription factor AFT1): Log2FC -0.856
- UME6 (DNA-binding transcriptional regulator UME6): Log2FC -0.821
- BUB1 (protein kinase BUB1): Log2FC 1.2

Screen: Increased/decreased fitness in the presence of inhibitor compound cocktail in BY4743, Synthetic complete media + 45% inhibitor compound cocktail (IC)
Repression of hit genes results in increased (positive logFC) or decreased (negative logFC) fitness|Inhibitor Compound Cocktail:|Furfural|5-HMF|Formaldehyde|Acetic acid|Formic acid|Vanillin|Coniferyl aldehyde|p-Hydroxybenzaldehyde
Cells: BY4743 (Saccharomyces cerevisiae)
Setup: Drug Exposure, 25 Generations, Synthetic complete media + 45% inhibitor compound cocktail (IC)
Phenotype: response to chemicals
